MIR140 Silencing mouse GSE13590 sample 601
Mus musculus, Enrichr library Gene Perturbations from GEO

Study: GSE13590
Set type: genes differentially expressed after knockdown, knockout, mutation or overexpression of the named gene
Resource: http://www.ncbi.nlm.nih.gov/geo/

Up-regulated or higher (291):
0610006L08Rik, 1700040G22Rik, 1700047M11Rik, 1700049J03Rik, 1700057D03Rik, 1700085D22Rik, 1700123K08Rik, 2210406O10Rik, 2610203C22Rik, 2810408B13Rik, 2900034C19Rik, 2900064B16Rik, 3830408C21Rik, 4732440D04Rik, 4921511C10Rik, 4921513I03Rik, 4930417H01Rik, 4930432O09Rik, 4930433N12Rik, 4930435F05Rik, 4930438A08Rik, 4930448F12Rik, 4930458D05Rik, 4930459C07Rik, 4930488N24Rik,
4930529C04Rik, 4930529I22Rik, 4930545L23Rik, 4930570B17Rik, 4933411D12Rik, 4933440N22Rik, 5530402H23Rik, 5730437C12Rik, 5830407F19Rik, 5830411J07Rik, 6720407P12Rik, 8030445P17Rik, 8430434A19Rik, 9030404E10Rik, 9130009I01Rik, 9130024F11Rik, 9230110I02Rik, 9830166K06Rik, a, A130014A01Rik, A930011G23Rik, A930016O22Rik, AA407782, AA408251, Aass,
Acnat2, Adam28, Adam32, Adrb2, Adtrp, Agmat, Ahi1, Alox12b, Alox15, Amn, Angptl3, Arhgap18, AU018552, AU021760, AU021895, AW061096, B230213L16Rik, B330016D10Rik, Barhl2, BC002189, BC025920, BC026600, Btk, C1ql2, C4bp,
C79468, C86942, C920009B18Rik, Cabp7, Ccdc126, Ccdc198, Ccl7, Ccne2, Ccnf, Cd8b1, Cdh22, Cenpb, Cenpl, Ces1c, Cfap46, Cga, Chad, Cldn14, Clstn3, Cntn6, Cox7a1, Cracr2b, Crct1, Crybg2, Cst6,
Ctsq, Cul5, Cyp1a1, Cyp2d26, Cyp2e1, Cyp2f2, D10Ertd43e, D12Ertd125e, D14Ertd24e, D18Ertd289e, D19Ertd744e, D1Ertd259e, D8Ertd51e, D9Ertd596e, Defb35, Depdc1a, Depdc7, Dmbt1, Dmrt2, Dnajc24, Dr1, Dse, E130018N17Rik, Eed, Ehhadh,
Eid3, Eprn, Erich6, Etv2, Exo1, Fabp6, Fam187a, Fam187b, Flvcr1, Fos, Fosb, Fut7, Gabre, Galnt14, Gc, Gbp10, Ghrl, Gm10010, Gm10632, Gm11681, Gm11696, GM19512, GM2717, GM3426, Gm3892,
Gm4983, Gm5617, Gnat2, Hibch, Hmgb1l, Homez, Hoxd12, Hpdl, Hpgds, Hsd3b4, Ifi211, Ifi27l2a, Ifit1, Ifit1bl1, Igk-V21, Il15, Il17b, Iqank1, Isg15, Kel, Kif11, Kif26a, Klk4, Krt18, Krt24,
Kxd1, Lin9, Lmcd1, LOC100503057, LOC100504707, LOC100505026, Lrrc37, Ly6f, Magef1, Manba, Map3k5, Marchf11, Mcpt-ps1, Mettl4, Mfsd2a, Mixl1, Mkrn3, Mpp4, Mrgpre, Mrgprh, Mroh9, Msantd5f10, Msh4, Msrb2, Myo16,
Nadk2, Nadsyn1, Net1, Nkg7, Nlrc3, Nudt6, Nutm1, Nxpe4, Nxt2, Orm2, Mia, P2ry13, Padi3, Pdcd1lg2, Pdcl2, Pde6a, Pdha2, Pdzrn4, Peg12, Ggt1, Pierce2, Piga, PIH1D3, Pla2g12b, Plscr2,
Pon3, Pou4f1, Ppp1r14a, Ppp1r2-ps9, Ptbp3, Reg3d, Rgs8, Rimbp2, Rpgr, Rpl31-ps1, Rtkn2, Sack1f, Sack1g, Scg2, Sectm1a, Sema5b, Septin10, Serinc2, Sfrp2, Sh2b2, Siah1b, Slc16a13, Slc18a2, Slc26a5, Smc2,
Snrnp35, Spmap1, Sprr2d, Sun5, Tas1r3, Tatdn2, Tbrg3, Tdpoz1, Tex11, Tg, Tm9sf1, Tmem126b, Tmem130, Tmem212, Tmem35a, Tmem88, Tmprss3, Tmprss5, Tmt1a2, Tnfrsf23, Tpte, Trim69, Tulp2, Tyw2, Usp18,
Vil1, Wdr27, Xrn1, Zbtb12, Zcchc10, Zfhx2os, Zfp146, Zfp296, Zfp563, Zfp60, Zfp607b, Zfp62, Zfp781b, Zfp935, Zmynd15, Zscan20

Down-regulated or lower (309):
GM19858 1700001O22Rik Fam81b 9830004L10Rik B230220N19Rik 5430410E06Rik Gprasp2 Mmp3 B430007K19RIK Gm13187 5730453C05Rik Aadat Slco6d1 Mageb16 LOC100503301 Slc2a12 Ager Saa2 Pnma1 C79242 4930564D02Rik Map3k8 2810405F17Rik 6530411M01Rik As3mt
Gm3893 C77438 4933436H12Rik Kcnh8 Cfap263 AI450353 Gpr179 9230108I15Rik Lmbr1l C630001G18Rik AU041480 Rtl3 Cd3g AI662501 C86400 Rassf9 4833417C18Rik 1700006F04Rik Ccdc54 Pate4 Tafa1 4930537H20Rik 4930526F13Rik AU022332 Esrp1
Adgrf1 Srl Gm829 C130026L21Rik Il9 Calcb LOC100505168 LOC100503146 B230311B06Rik A430088I17Rik Tekt3 Cpb1 C78200 Setmar Slc43a1 4930566F21Rik Agrp A130088B03Rik A330075M08Rik B130019D13Rik Tmod1 Plxna4os1 9530004P13Rik Ripk4 Hpn
Sox17 Ankrd52 Slc22a21 St14 Hmgcll1 1700018M17Rik Egf Serpina1c 2310043L19Rik Csprs Fezf1 B3gnt3 Fmo1 Ppl H2-Q8 Gm6590 1700029F12Rik Or4e2 Papln Dbpht2 Kcnh5 Phf8l Pdzd9 4933430H16Rik B430203I24Rik
Tmem72 Slc25a23 C030041B07Rik Spint4 Birc7 Dmkn Adgrb1 Tafa3 4931407E12Rik Prickle2 Aadacl4fm5 Prcd Methig1 Mdfic2 Brinp2 LOC100504348 AU014678 D4Ertd510e 1700009J07Rik Mir17hg 1700063K16Rik Ildr1 Epx 4933427C19Rik Zfp429
Ypel4 Krtap19-9b AU014756 Shroom1 Gstm4 Gm3363 GM19322 Dchs1 Lamb3 4933408N05Rik Grk4 Piwil1 4933405L10Rik C630016I17Rik C530045E16Rik 9030622M22Rik BB236558 Hhatl D9Ertd256e B930054O08 D7Ertd495e Vstm4 Alyreffm10 9430002A10Rik Ms4a20
C8g 2210019G11Rik Rgr Ntn5 AI415730 A530017D24Rik C030013E06Rik 9030625G05Rik Gm4632 C130023C23Rik Silc1 Cd79a A730035I17Rik A430102J17Rik Plekhd1 GM19586 LOC102635639 Traf3ip3 Ccdc88b 1810062O18Rik GM3120 Tceal3 Gm2682 C430003N24Rik Zdbf2
Pllp 4833428L15Rik 4930542N06Rik Mucl1 Slc27a3 Prdm15 Chrnb1 D4Ertd617e Mup7 Capn9 Cldn5 4930529K09Rik Lhb Cfap119 AU024581 Trarg1 Jazf1 Rftn1 4921517D22Rik LOC100504128 4930579H20Rik 4930435F18Rik D130017N08Rik Elfn1 Fam90a1b
D630039A03Rik Tnfrsf10b Spink12 Krt39 Or2c1 Gm7854 Dph1 Unc5d Ush1c Zdhhc23 Dbx1 GM10047 Cd209a Hmx2 C030014I23Rik Prl4a1 Mptx1 GM19827 Pxmp2 Cspg5 Islr2 AU015741 Myo1h Rmst Cmbl
Csf2ra Kctd16 Fgf11 Spaca7b 5330439A09Rik 8430428J23Rik BB211804 4930573O21Rik D030029J20Rik Mas1 Trpc3 4930540M05Rik 4921539H07Rik Sox15 Ubr4 4930519N06Rik Or5p57 4933407I08Rik Ccl3 Celf5 D9Wsu90e Cpz Gvin5 Usp17la A430061O12Rik
4930428F12Rik 2900027M19Rik 4930483J18Rik 4930480K15Rik Bard1 A130019P10Rik 1700001G11Rik Gm6619 Cldn13 5330406M23Rik Slc29a2 Gm6030 Foxred1 2310008B10Rik C530005A16Rik 4930456A14Rik Tlr1 4930509E16Rik A930013F10Rik H1f6 Btbd18 Crabp1 Lcn12 Rap1gapos Gm9648
9130002K18Rik D14Ertd725e Hapstr2 A330048O09Rik A930012N16Rik Baiap3 Aoc1l2 Gpr3 Lum Gm3458 Susd2 Gjb5 Gm9895 Tcstv2c B130024G19Rik Gm17399 Tbc1d22bos 3110035G12Rik Dip2c Rel Abhd16b 5530400C23Rik Zdhhc12 H2AFB1 Popdc3
Cdsn Syce1l Gm3556 Tubb1 4933401H06Rik Ntf5 Padi6 Tnfaip8l2 Macc1
